# MITF (DataSet_03_167)

Organism: Homo sapiens
Source: KnockTF
Method: differential expression after knockdown or knockout of a transcription factor or cofactor; direction is not given

Most changed genes, in the source's order (500):
NMRK2, MLANA, TOP2A, AURKB, NCAPG, FGFBP2, CEP55, SCRG1, CDH1, KIF20A, CHCHD6, TRIM63, CCNA2, TSPAN10, CCNB2, SERPINA3, TYMS, ANGPTL7, CDCA3, CDKN3, TACC3, TTK, TRIP13, CDC20, PRC1,
BIRC7, E2F2, ASF1B, TXNIP, GADL1, THBS1, CDCA5, NUSAP1, KIF2C, DLGAP5, GINS2, PBK, ANLN, KIF14, NDC80, SPOCK1, BUB1, STARD10, HSPB3, NEK2, LOXL3, SGO1, RAD51AP1, TROAP, CENPA,
ATAD2, IGFBP5, CDT1, CCNB1, PRDM7, HJURP, CDK2, ASPM, CYP1B1, TMSB15A, PLAT, H2AC18, CKAP2L, KIF4A, MELK, CDCA8, CRYAB, TK1, SACK1D, HMMR, CENPM, STK32A, BAAT, SLC6A1, DHRS3,
KIFC1, LAMA4, GPR143, CDH2, FANCI, H2BC21, DTL, YPEL2, SHC4, DDIT4, CKS1B, MCM2, HOXD1, MCM10, ANXA1, IGFBP4, H2AC6, BLM, FHDC1, LCTL, FAM174B, H4C3, PLK4, SPC24, SLC45A2,
TNFRSF14, MCM4, MLPH, RRM2, PRR11, POLE2, LAMC1, MXD4, CDK5R1, CENPF, PCLAF, NARS2, KIF11, TPX2, SYNGR4, GLDC, PXDN, GINS4, RTTN, CENPK, FOXM1, MAL, SKA1, UBE2C, CENPN,
MIA, AURKA, CPXM2, HPDL, KIF20B, OIP5, CKS2, CTSV, KLF9, S100A10, LGALS3, PHGDH, RAD54L, KRTAP19-1, AFAP1L2, NUAK1, RENBP, MND1, BIRC5, RRM1, SEMA6A, IL1B, MCM5, SLC11A2, SFRP1,
MAD2L1, ADAMTS9, PTTG3P, KIF15, DKK1, ITGA1, CCL2, RIPK4, NBL1, STING1, TAF7L, TCHHL1, BASP1, RIN2, MIR1246, CCNF, MATN2, NCAPG2, PER3, TTR, SRGN, TIMELESS, IL24, H2AC19, CSTB,
LRIG1, ESPL1, NRCAM, STIL, RRAGD, MYO1D, CHAF1B, PRNP, CDC25A, APOD, PKMYT1, ALDH1A3, IFITM3, PTTG1, IL7R, HSD17B14, RADIL, DPP4, SERPINE2, VAT1, CCN3, MREG, PMEPA1, PRKCA, LIG1,
CENPE, NNMT, NCAPD2, CDH3, VRK1, TAX1BP3, GAPDHS, FOXD3, ENPP2, SOX8, FSCN1, EFNA1, MCM6, COL4A1, SCIN, DLX5, MYO10, SLC24A5, RAB38, SPC25, EXO1, ANKRD28, RCAN1, LIPI, CDC25C,
PRIM1, APOBEC3B, HBEGF, RFC4, JUN, IFITM2, H2BC12, CDCA2, MIR21, RNASEH2A, CENPU, MOXD1, PCDH17, LMNB1, GJB1, IRS2, SNORD96A, OSBPL10, POLE, LOC541471, GBP2, VGLL4, GTSE1, POLQ, DYNC2I2,
BUB1B, LMNB2, UBE2T, HRK, BAIAP2L2, GPSM2, TDRD7, SLC26A2, TESK2, SNTB1, KIF23, ALCAM, GDF15, SLC16A3, RAB17, APOLD1, POLA2, ERCC6L, TIMP1, RAB27A, ANXA2P1, TRIM2, STC1, HMGB2, SPRED1,
HOMER2, RACGAP1, IL6, H4C8, TRIB1, ECT2, SNORD96B, WWTR1, LHX2, NDRG1, ENTHD1, HACD1, COL9A3, AMDHD2, ZCCHC24, LOX, S100A6, SYNDIG1L, NQO2, TMEM47, ETV4, SECISBP2L, PATL1, FBP1, NUF2,
LASP1, RFC3, PLXNB3, ZNF536, EVA1A, SNX8, FAM111A, TRPM1, MYOF, RAP1GAP, ANXA2P3, H2BC4, SLC1A4, CDCA4, NIBAN1, ISG15, CTSL, H2AZ1, SCPEP1, H1-2, DNAJC9, PHLDB1, SERPINH1, FSTL5, PARP1,
GINS3, LAMB1, EPHB1, CAPN3, OR2A4, RDH10, CHEK1, NCAM2, COL22A1, ERBB3, FLRT3, RHBDF1, FANCD2, TIPARP, DHFR, PTGS2, TP53INP1, MCM3, LIMCH1, FBXO5, PLK1, PALLD, TSC22D1, RAB32, SPINK1,
ASCL4, EPAS1, RHOBTB3, ABTB1, TTF2, IGFBP3, PFKP, OR10V1, FBXL4, MOCOS, ITM2C, PTPRZ1, TTYH1, IMPA2, TNFRSF12A, CTSO, CBR3, CENPL, NELL2, H4C14, NAV2, GMPR, SORT1, IGF2BP2, ZWILCH,
WEE1, RAB3IL1, ANTXR1, FEN1, PLA1A, DTNA, MASTL, KIF22, DNAJB3P, COL4A2, S100A4, RGS2, GMNN, HIRIP3, CNTNAP2, PLK2, ERRFI1, KPNA2, KNTC1, SLC5A4, CENPV, CLN6, FNDC1, GNG4, GPNMB,
SLC44A2, PARVA, MAMLD1, EBP, DDIT4L, EZH2, CDH19, CHAF1A, CREB3L2, CHST9, TP53INP2, ACP5, RNF150, HEY2, FLNC, INCENP, ZWINT, YPEL5, PRELID1, MCM7, LOC390595, SNX10, SLC6A17, HSPA2, TMEM106C,
GULP1, TGFBR2, RPP25, NEXN, ETV3, OAF, PRSS23, LPP, EEF1A2, FAT1, CLN5, CYGB, HAUS8, LMCD1, RTN4R, MNS1, ENC1, HELLS, MEF2C, KCNMB4, ST7, ARHGAP15, CA2, QDPR, HTRA1,
MYO1G, EDN1, CBLB, SLC25A13, DSCC1, ARHGEF6, CERT1, ABCC2, CCDC126, PLSCR4, MAST4, LOC729082, ARHGEF17, ITGB3BP, CEP85, DLL3, PCMTD2, PLXNB1, COL5A1, FLJ46257, BCAR3, SPAG5, UAP1L1, CRADD, ZDHHC6,
TUBB4B, BARD1, YIPF3, CLIP3, KRTAP19-6, GPR19, IQCE, PMP2, CXCL8, OLFML2A, TOPBP1, DERA, MCAM, CCL3L3, NPM3, NUP107, YPEL3, CCDC102A, EFNB2, ZNF608, RCVRN, HMGCL, HERC5, CRIM1, NEMP1
